CPC014 PC3 24H-BRD-K19540840-10.0
Homo sapiens, Enrichr library LINCS L1000 Chem Pert

Set type: genes differentially expressed after treatment with a drug or compound
Resource: https://clue.io/

Up-regulated or higher (31):
- DBI (diazepam binding inhibitor, acyl-CoA binding protein)
- IL27RA (interleukin 27 receptor subunit alpha)
- DNMT1 (DNA methyltransferase 1)
- CTSE (cathepsin E)
- ALDOA (aldolase, fructose-bisphosphate A)
- LMO4 (LIM domain only 4)
- CD40 (CD40 molecule)
- TM4SF1 (transmembrane 4 L six family member 1)
- PCK2 (phosphoenolpyruvate carboxykinase 2, mitochondrial)
- CBFA2T2 (CBFA2/RUNX1 partner transcriptional co-repressor 2)
- DLGAP4 (DLG associated protein 4)
- DUSP6 (dual specificity phosphatase 6)
- CA12 (carbonic anhydrase 12)
- NAXD (NAD(P)HX dehydratase)
- NOTCH1 (notch receptor 1)
- DMWD (DM1 locus, WD repeat containing)
- DIMT1 (DIM1 rRNA methyltransferase and ribosome maturation factor)
- EPS15 (epidermal growth factor receptor pathway substrate 15)
- LAMP2 (lysosome associated membrane protein 2)
- ACTB (actin beta)
- ALDH9A1 (aldehyde dehydrogenase 9 family member A1)
- TAPBPL (TAP binding protein like)
- CLEC1B (C-type lectin domain family 1 member B)
- GMNN (geminin DNA replication inhibitor)
- PPP1CA (protein phosphatase 1 catalytic subunit alpha)
- SFRP1 (secreted frizzled related protein 1)
- PTGES (prostaglandin E synthase)
- GHR (growth hormone receptor)
- DSG2 (desmoglein 2)
- GPATCH1 (G-patch domain containing 1)
- RTN3 (reticulon 3)

Down-regulated or lower (18):
AURKA, ARHGAP25, CALM1, ASS1, CDKN2D, PUM2, HADHA, CCL19, AP1M2, CCL18, AKT1, SCRN1, ADM, CDK17, ADCK2, DHRS2, ABCA5, CACNB1
